Organism: Homo sapiens
Source: Enrichr library LINCS L1000 Chem Pert Consensus Sigs
Set type: genes differentially expressed after treatment with a drug or compound
Resource: https://maayanlab.cloud/sigcom-lincs/#/Download

Up-regulated or higher (248):
LEPR, DHRS2, IDO1, DYRK3, SLC14A1, RSL1D1, CNN3, RYBP, TNFSF4, ALB, LTBP1, ADD3, AKR1C3, DKK1, PLK1, FLT3, SPINK2, BOLA1, SOX9, SLC4A4, AGAP1, FGFR3, SAT1, SLC39A8, SRC,
PRDX4, SCGB2A1, DAD1, GABRP, KYNU, GLUL, BEX1, ATP6V1C1, PRODH, MAGED1, STX7, HLTF, IFI44L, CPA3, SLC47A1, GPM6B, TRPV2, COG7, IPO13, KCNJ15, NQO1, PNN, FKBP11, CHI3L2, LPXN,
RIDA, MREG, PAPSS1, MSX1, HSPA1A, KIF20A, GABRB1, RAB29, ITM2C, CD200, DCK, LOX, PER3, CTNND1, ENTPD3, MGAM, PPIB, ASXL2, GUCY1A1, SCFD1, GMCL1, DAAM2, GALNT1, RAD21, CXCL12,
PAK6, IRS1, GPX7, XYLT1, NMRK1, ATRN, PPP1R16B, HP, TBL1X, TSPYL5, PDZD2, DLX5, NOP56, HEY1, EYA2, CES1, MECOM, DUSP2, SIRPA, SNAI2, CDH1, CCN1, METAP1, CDH11, PAH,
GSDME, VCAM1, S100A8, FMO3, WNT5B, CCT2, DNAJB6, APOH, TRIM13, TEX10, MMP9, DAPK1, ITPKB, GLIPR1, MYO1B, SLC6A3, RGS4, METTL9, AUTS2, GMFG, CCL4, CYP2J2, KRT5, RGS10, PLCG2,
EMC2, KPNB1, GALNT2, SMC1A, CD38, RGS20, RRBP1, IGSF1, AZIN1, BHMT2, TBC1D8B, SIPA1L1, PLCB1, HGD, HLF, GAPDH, TNS3, LCN2, TRIP6, SDC2, ZNF512B, CFI, CISD1, SMARCA2, C4BPA,
SMYD2, CREB3L2, CORO1C, LDB2, PLPPR4, KLHL21, FGF1, MAN1A1, PIR, TMEM230, NPTX2, ELF5, AFP, SERPINA6, WIF1, SLC2A5, EPCAM, ADH5, PRRC2C, CX3CL1, MAOB, GZMH, GNG11, CADM1, ACOT13,
GZMB, BLNK, CA12, MET, PROM1, RRM2, SEC14L1, SLC2A10, MN1, ASPA, PDZRN3, COPZ2, IL17RB, HS2ST1, AHR, DHTKD1, VNN1, PAF1, NPRL2, PAN2, DRAM1, ANP32E, SOD2, FGB, HHAT,
SKAP2, MTHFD1, RAB15, SRGN, CCN2, PLXNC1, TMEM14A, PMM2, PLS3, BHMT, ASPH, RBM34, ATP10D, ADM, MRPS33, EHBP1, MFAP3L, RGS3, CKS2, FAM149A, ATP6V1H, SORL1, CALM3, BID, A2M,
GATM, OLFML2B, TASP1, KANK1, CLDN10, PHLPP1, SERPINA1, PRKCA, GBP1, NUSAP1, ZCCHC14, TPBG, GNPTAB, MMP14, RGS1, EXOSC4, HDGFL3, RBP4, PTN, ORM1, RMND1, GSTO1, CHI3L1

Down-regulated or lower (244):
ABLIM1, ACKR1, ACKR3, ADAM15, ADAMTS1, ADAMTS5, ADO, ADRA2A, AHNAK, AKAP8L, AKR1B1, ALDH1A2, AMIGO2, ANXA1, AOC1, APOD, AQP3, ARHGAP29, ARHGAP6, ARL14, ARL4A, ASNS, ASS1, ATP10B, ATP2B1,
AZGP1, BIN1, BIRC2, BRD4, BSG, BST2, BTG2, CALB1, CALML5, CAPN2, CAPNS1, CAST, CBS, CCL21, CCNG2, CDA, CDC20, CDH17, CDK2AP2, CDK6, CDKN1C, CEACAM6, CFD, CFTR, CHGB,
CHN2, CILP, CITED2, CKB, CLCA4, CLGN, CLIC5, CLSTN2, CLTB, CNPY3, COL15A1, CPVL, CRAT, CRIP1, CRIP2, CXCL6, DAXX, DDIT4, DEGS1, DES, DHCR24, DHCR7, DHRS11, DKK2, DNAJC12,
DPT, DPYSL3, DUSP5, EEF1A2, EIF5A, ELOVL5, ENO2, ENO3, EPB41L3, ERBB2, ESYT1, ETNK1, FA2H, FABP1, FABP4, FADS3, FBXO21, FDPS, FIS1, GABRE, GALNT7, GAS1, GATA6, GCNT3, GLCE,
GOLGA8A, GOLM1, GPA33, GPM6A, GPRC5A, GULP1, HBB, HEATR1, HMOX1, HOXB6, HOXC6, IGF1, IGFBP2, IL32, INSM1, IRS2, ITGB4, ITPRID2, JAM3, JPT1, JUP, KLF11, KLF4, KLF5, KLK10,
KLK11, KLK6, KRT18, KRT20, KRT7, L1CAM, LDLR, LIMCH1, LUM, MEOX2, MEP1A, MFAP5, MGP, MLLT11, MMP10, MUC13, NAT1, NAT2, NCAM1, NEFH, NELL2, NEUROD1, NOVA1, NPDC1, NPY1R,
NR2F2, NSDHL, NUP85, NVL, NXN, ODC1, OLFM4, OPHN1, ORC1, OTULINL, PBX1, PCSK6, PGAM1, PHGDH, PIK3C2B, PIP, PKP2, PLA2G2A, PLAAT3, PLCB3, PSAP, PSAT1, PTGS2, QPCT, RAI2,
RALGDS, RASIP1, RETREG1, RHOF, RNASE1, RNF187, RNH1, RPS4Y1, RPS6KA1, RTN2, RTN3, SCGB1A1, SCGB2A2, SCNN1A, SCUBE2, SELENBP1, SEMA3C, SERPINB6, SERPINF1, SFN, SH3GLB2, SI, SLC12A2, SLC16A1, SLC16A5,
SLC26A3, SLC27A2, SLC38A1, SLC3A2, SLC44A4, SOX11, SPINK4, STMN2, SYNGR2, TCN1, TFF1, TGFBR3, TIMM17B, TLE2, TLE5, TM7SF2, TMEM45A, TMPRSS2, TMSB15A, TNFAIP8, TNFSF10, TNNC1, TNNT1, TOX3, TPD52,
TRIM36, TSC22D3, TSPAN1, TSPAN13, TSPAN8, TXNDC9, TXNIP, UCP2, UGT2B17, UPP1, VAT1, VIM, VPS28, WT1, YBX3, ZBTB18, ZCCHC24, ZFPM2, ZIC1

Gene set: Dicyclohexylurea
